Organism: Homo sapiens
Source: Harmonizome dataset Carcinogenome Chemical Perturbation Carcinogenicity Signatures
Set type: small molecule perturbation
Association: gene-small molecule perturbation associations by differential expression of gene following small molecule perturbation
Measurement: gene expression by L1000 assay

Increased expression (10):
CNPY3, GRWD1, MSRA, PEX11A, USP6NL, MKNK1, SPDEF, CLSTN2, HSPB1, MUC1

Decreased expression (7):
CD58, PDLIM1, VDAC1, HSD17B11, NLRP4, MELK, CEBPZ

Set: CRCGN015_MCF10A_48H:I04
monoethylhexylphthalate 100.97 um perturbation at 48 h in MCF10A (Carcinogenome)
